Organism: Homo sapiens
Source: Enrichr library LINCS L1000 Chem Pert
Set type: genes differentially expressed after treatment with a drug or compound
Resource: https://clue.io/

Up-regulated or higher (84):
- ACTG1 (actin gamma 1)
- ADAM11 (ADAM metallopeptidase domain 11)
- ADH5 (alcohol dehydrogenase 5 (class III), chi polypeptide)
- AKAP17A (A-kinase anchoring protein 17A)
- AKR1C1 (aldo-keto reductase family 1 member C1)
- AMDHD2 (amidohydrolase domain containing 2)
- ANXA2P2 (annexin A2 pseudogene 2)
- APOC4 (apolipoprotein C4)
- ARFRP1 (ARF related protein 1)
- ASGR2 (asialoglycoprotein receptor 2)
- ASIC3 (acid sensing ion channel subunit 3)
- ASRGL1 (asparaginase and isoaspartyl peptidase 1)
- ASS1 (argininosuccinate synthase 1)
- ATP6V0E1 (ATPase H+ transporting V0 subunit e1)
- ATRAID (all-trans retinoic acid induced differentiation factor)
- ATXN10 (ataxin 10)
- BABAM2 (BRISC and BRCA1 A complex member 2)
- BAHCC1 (BAH domain and coiled-coil containing 1)
- BCKDK (branched chain keto acid dehydrogenase kinase)
- BCR (BCR activator of RhoGEF and GTPase)
- BLNK (B cell linker)
- BLOC1S1 (biogenesis of lysosomal organelles complex 1 subunit 1)
- CASP10 (caspase 10)
- CAT (catalase)
- CBLL1 (Cbl proto-oncogene like 1)
- CCDC92 (coiled-coil domain containing 92)
- CCL25 (C-C motif chemokine ligand 25)
- CCR9 (C-C motif chemokine receptor 9)
- CD69 (CD69 molecule)
- CDC40 (cell division cycle 40)
- CDH3 (cadherin 3)
- CDHR1 (cadherin related family member 1)
- CDK6 (cyclin dependent kinase 6)
- CENPM (centromere protein M)
- CEP76 (centrosomal protein 76)
- CERS4 (ceramide synthase 4)
- CLEC4A (C-type lectin domain family 4 member A)
- COL1A1 (collagen type I alpha 1 chain)
- CPNE6 (copine 6)
- CPS1 (carbamoyl-phosphate synthase 1)
- CPS1-IT1 (CPS1 intronic transcript 1)
- CRISP1 (cysteine rich secretory protein 1)
- CRTC1 (CREB regulated transcription coactivator 1)
- CTF1 (cardiotrophin 1)
- DDX28 (DEAD-box helicase 28)
- DLEC1 (DLEC1 cilia and flagella associated protein)
- DSG2 (desmoglein 2)
- EDA (ectodysplasin A)
- EHD1 (EH domain containing 1)
- EHMT1 (euchromatic histone lysine methyltransferase 1)
- EIF3G (eukaryotic translation initiation factor 3 subunit G)
- EPOR (erythropoietin receptor)
- ERLIN1 (ER lipid raft associated 1)
- ESR1 (estrogen receptor 1)
- FAIM (Fas apoptotic inhibitory molecule)
- FAM32A (family with sequence similarity 32 member A)
- FCAR (Fc alpha receptor)
- GP2 (glycoprotein 2)
- GPC1 (glypican 1)
- GPER1 (G protein-coupled estrogen receptor 1)
- GRID2 (glutamate ionotropic receptor delta type subunit 2)
- GULP1 (GULP PTB domain containing engulfment adaptor 1)
- GYG2 (glycogenin 2)
- GYS1 (glycogen synthase 1)
- H4C4 (H4 clustered histone 4)
- HESX1 (HESX homeobox 1)
- HTR3A (5-hydroxytryptamine receptor 3A)
- IL13RA1 (interleukin 13 receptor subunit alpha 1)
- JPT2 (Jupiter microtubule associated homolog 2)
- KCNF1 (potassium voltage-gated channel modifier subfamily F member 1)
- LPGAT1 (lysophosphatidylglycerol acyltransferase 1)
- NAXD (NAD(P)HX dehydratase)
- NCK2 (NCK adaptor protein 2)
- NOTCH1 (notch receptor 1)
- NUBP2 (NUBP iron-sulfur cluster assembly factor 2, cytosolic)
- PPP2R5A (protein phosphatase 2 regulatory subunit B'alpha)
- REX1BD (required for excision 1-B domain containing)
- RHOV (ras homolog family member V)
- RINT1 (RAD50 interactor 1)
- SLC27A3 (solute carrier family 27 member 3)
- SNCA (synuclein alpha)
- TMEM267 (transmembrane protein 267)
- TRIM13 (tripartite motif containing 13)
- XBP1 (X-box binding protein 1)

Down-regulated or lower (68):
NFIB, WNT7A, RPL18, LINC00115, ALDH3B1, PPIL2, PROM1, KDM6A, CACNA1I, RASA1, SGF29, ABHD2, PPP1R14B, NPAS2, PAH, HNRNPF, CASKIN2, CHAC1, HRH3, SYNRG, GFPT1, HNF4A, WSB2, IFT81, NPEPL1,
INPP1, ATP2A3, DUSP6, TRPV6, KCNK10, RGS5, INTS9, LINC01565, PKLR, WASHC3, OR10J1, CSGALNACT2, DDX47, RREB1, REEP4, KLK5, GAR1, ALDOA, ATXN2L, LHX1, DUSP7, TGM1, RAB11FIP2, ATG9A, NOP14-AS1,
HAVCR1, CDKN1A, ASIC2, EDA2R, ETF1, MAPKBP1, RPA1, EP300, ABR, NUDT7, HBS1L, ABI2, ALDH9A1, LARP1, TOR1A, CLEC1B, CAPZA2, LAMP2

Set: CPC006 HT115 6H-BRD-K45399554-10.0
